Set: Rivastigmine
Species: Homo sapiens
Database: Enrichr library LINCS L1000 Chem Pert Consensus Sigs
Set type: genes differentially expressed after treatment with a drug or compound
Resource: https://maayanlab.cloud/sigcom-lincs/#/Download

Up-regulated or higher (245):
ABHD3, ACKR3, ACSL3, ACSL4, ACSL5, ADAMTS5, ADCY9, ADGRL2, AKAP8, ALDH2, ALDOB, ALPL, APOD, APOLD1, ARGLU1, ARHGDIB, ARNT2, ASPH, ASPM, ASS1, ATP1A1, BAG3, BARD1, BLMH, BLVRA,
BRD4, BST2, C2CD5, CAMKK2, CCDC86, CCDC92, CCNL2, CD40, CD93, CDC42EP4, CDC45, CDK2, CDK5RAP3, CEACAM5, CEBPA, CFH, CHST2, CIT, CLEC2B, CLINT1, CNPY3, CPS1, CPT1A, CREB1, CSAD,
CXCL14, CXCL2, CYP4B1, DAPK1, DCLK1, DCPH1, DDX39A, DLC1, DNAJA3, DNAJC10, DOCK9, DPP4, DTX4, E2F2, EDN1, EFEMP1, EGFR, EGR3, ELAC2, ENPEP, EXT1, FABP1, FAM13A, FBLN1, FBLN2,
FGFR1, FIS1, FOXJ3, FZD2, GABBR1, GALNT6, GATM, GDF15, GK, GLCE, GOLGA8A, GOLGA8H, GPR161, GRHPR, GSTA1, GULP1, HAL, HELLS, HERC1, HEY1, HMGN3, HNRNPDL, HOXB2, HPGD, HSD17B2,
HSPH1, IFT81, IGFBP5, IL13RA2, INPP5A, IPO9, IRF8, ISYNA1, JADE3, JUND, KCNJ15, KIF20A, KIF5B, KPNB1, LAMA4, LGALS3BP, LGALS4, LIMS1, LRP4, LYN, MAGED1, MAOA, MAP3K4, MAPK9, MECOM,
MED13, MELK, MEST, MET, METTL17, MFAP2, MID1, MMP2, MPPED2, MRPL19, MSH6, MT1M, MTMR11, NBPF10, NCDN, NECTIN3, NEDD9, NELL2, NEMP1, NETO2, NOTCH2, NOTCH2NLA, NOTCH3, NPY1R, NVL,
OPHN1, OPN3, OSBPL3, PAQR3, PCDH17, PDLIM1, PFKFB3, PHACTR2, PIGB, PIK3C2B, PLCB3, PLIN2, PLXDC1, PLXNA1, PLXNA2, PLXND1, PPA1, PPIC, PPP1R7, PPWD1, PRAME, PRKCD, PRR15L, PTER, PTGER4,
PTPRC, PYGL, RANBP2, RECQL, RELB, RNF128, RTN1, RTN2, RUVBL1, SACS, SCD5, SCGB1A1, SCGB2A2, SDCBP, SEC14L1, SETBP1, SLC25A14, SLC26A2, SLC7A7, SLIT2, SMARCC2, SMC4, SMYD3, SOHLH2, SPAG5,
SPG7, SPINK1, SRGAP2, SSX1, ST3GAL5, STAT6, STEAP3, STK25, STK26, SULT1C2, SYBU, TACC2, TCIM, TDO2, TFF3, TFRC, TIMP2, TM4SF4, TMPO, TNFRSF10B, TPSAB1, TRHDE, TRIM22, TRIP6, TRMT5,
TWIST1, TXLNA, TXNDC9, UBE3B, UCP2, UGT2B28, USP48, VWA8, WDR11, WEE1, WWC3, YTHDF1, ZBTB20, ZC3H11A, ZC3H14, ZFC3H1, ZMIZ1, ZNF318, ZNF331, ZNF512B

Down-regulated or lower (246):
A2M, ABCG2, ACP1, ACTA1, ACTA2, ACTG2, AFP, AHSG, AHSP, AK1, AK4, AKR1C3, ALOX5, ANXA1, ANXA6, AP1S1, APOA2, APOBEC3B, ARL6IP5, ATP6V0E2, ATP8A1, ATXN1, AXIN1, BAMBI, BASP1,
BAX, BCL2A1, BEX1, BHLHE41, BTBD1, BTG1, C1S, CADM1, CAMK2N1, CARHSP1, CAVIN1, CCL4, CCL5, CD177, CD200, CD48, CD69, CD9, CDC42, CDC42SE1, CDH1, CDK14, CEBPD, CETN2, CHAC1,
CHMP6, CHRNB1, CLDN3, CLEC11A, CLIC4, CLU, CNN1, COCH, COG7, COL1A2, COL6A3, COL9A3, COPS7A, COQ8A, CPE, CRELD2, CRISP3, CSGALNACT1, CST7, CTNNB1, CXCL12, DEFA4, DEFB1, DHRS2, DIP2C,
DLK1, DLST, DNAJC12, DPYSL3, DSP, DUSP2, EAPP, ECM1, ELANE, ELL2, EMD, ENDOD1, ENPP1, ERAP2, ESRP1, FABP7, FAM162A, FAM171A1, FERMT1, FGFR3, FKBP10, FN1, FOLR1, FOS, FST,
GALNT1, GATA3, GNG4, GPM6A, GPX1, GRB7, GSTZ1, HACD1, HBD, HERC6, HIRA, HTRA1, ID3, IDH2, IFI6, IFIT1, IGLL1, IL10RB, IL1B, INSM1, ITGA6, ITM2A, KDSR, KLK10, KLK6,
KLRC3, KRT19, LAGE3, LCK, LCN2, LEFTY1, LGALS3, LILRA2, LMO4, LTF, MAL, MAN1A1, MAP7, MARCKS, MB, MEF2C, METRN, MLF1, MMP10, MMP12, MPO, MRPL40, MRPS18B, MUC16, MXRA7,
MYB, MYLK, MYOT, NCF4, NDUFA7, NEU1, NGRN, NKX2-2, NLRP2, NME4, NPY, NR2F1, ODC1, PCNA, PCP4, PCSK1N, PDE9A, PDZK1IP1, PEA15, PECR, PEG3, PFDN6, PFN2, PHACTR4, PHLDA1,
PITX1, PLIN3, PLSCR3, PMP2, POLE3, PPIB, PRCP, PRG2, PRUNE2, PSMB8, PSMD10, PSMF1, PTPN6, PTPRZ1, QPCT, QPRT, RAB3B, RAD23B, RAMP1, RCAN1, REEP5, RELN, RHOB, RNF125, RRAGD,
RSL1D1, S100A14, S100A7, S100A8, S100A9, S100B, S100P, SCRG1, SELENOT, SERPINE2, SFN, SFRP1, SGCB, SLC44A4, SNX11, SORL1, SOX10, SPTSSA, SRPX, SSBP2, ST6GAL1, STAR, STEAP1, TACSTD2, TAGLN,
TARBP1, THBS2, TIMM22, TMED3, TMEM106B, TMOD1, TMX4, TNFAIP3, TNNC1, TNNT1, TOX3, TRIB2, TSPAN7, TSPO, UBE2E1, UBE2G2, UQCRH, VCAM1, WIPF2, WWTR1, ZMYM2
